Striatum Protein Module pM38 (Plum1) PMID26900923
Mus musculus, Enrichr library HDSigDB Mouse 2021

Study: PMID:26900923
Set type: gene signatures collected for Huntington's disease research
Resource: https://www.hdinhd.org/

Genes (100):
Acaa2, Actl6b, Adh5, Adprh, Agps, Ap5b1, Arid2, Armcx4, Atp6v0a2, Atrx, Axin1, Cacng7, Caprin1, Cdk13, Chd8, Clcc1, Clic6, Cog3, Coq9, Cpd, Cpped1, Crtc3, Ctdp1, Ctsl, Dmxl1,
Dpf2, Dut, Dync1i1, Eef1d, Ehbp1, Emb, Fermt3, Fip1l1, Fnbp1, Gaa, Gemin2, Golga3, Golga4, Golga5, Gpc4, Gskip, Hmgcll1, Hsdl2, Iah1, Igf2r, Katnb1, Kcnh7, Kctd2, Kdm3b, Larp6,
Limd1, Lsp1, Miga2, Mindy4, Mpi, Nrxn3, Nubp1, Ogfod2, Osbpl6, Pcbp1, Pcsk2, Pdcd4, Pex14, Plxnb2, Ppp1r14a, Ppp4r2, Psmd4, Psme3, Retreg3, Rit2, Rpl31, Rps6kc1, Scyl2, Sec13, Slc8a1,
Smg7, Sms, Snap23, Spred1, Tenm3, Tnpo1, Tnrc6b, Trim24, Uba2, Ubap2l, Ufd1, Unc119, Unc79, Uqcc2, Urod, Usp14, Usp54, Vamp1, Vipas39, Virma, Vps26c, Wasf3, Wdr77, Wdsub1, Zfyve27
